LJP006 HEPG2 24H-PHA-793887-3.33
Homo sapiens, Enrichr library LINCS L1000 Chem Pert

Set type: genes differentially expressed after treatment with a drug or compound
Resource: https://clue.io/

Up-regulated or higher (39):
- ABCA1 (ATP binding cassette subfamily A member 1)
- ABCG1 (ATP binding cassette subfamily G member 1)
- ACKR3 (atypical chemokine receptor 3)
- AFF1 (ALF transcription elongation factor 1)
- AKR1C3 (aldo-keto reductase family 1 member C3)
- CCDC92 (coiled-coil domain containing 92)
- CELF2 (CUGBP Elav-like family member 2)
- CTSO (cathepsin O)
- CXCR4 (C-X-C motif chemokine receptor 4)
- EAPP (E2F associated phosphoprotein)
- ETV5 (ETS variant transcription factor 5)
- FLRT3 (fibronectin leucine rich transmembrane protein 3)
- FZD6 (frizzled class receptor 6)
- GBP2 (guanylate binding protein 2)
- GSDME (gasdermin E)
- GSTM3 (glutathione S-transferase mu 3)
- H2AC6 (H2A clustered histone 6)
- H2BC12 (H2B clustered histone 12)
- HTATIP2 (HIV-1 Tat interactive protein 2)
- INPP1 (inositol polyphosphate-1-phosphatase)
- ITGA3 (integrin subunit alpha 3)
- JAG1 (jagged canonical Notch ligand 1)
- KCNJ16 (potassium inwardly rectifying channel subfamily J member 16)
- KDM5D (lysine demethylase 5D)
- LCN2 (lipocalin 2)
- LPIN1 (lipin 1)
- LRP10 (LDL receptor related protein 10)
- NT5E (5'-nucleotidase ecto)
- PDGFC (platelet derived growth factor C)
- PNMA8A (PNMA family member 8A)
- QPCT (glutaminyl-peptide cyclotransferase)
- REG1A (regenerating family member 1 alpha)
- RHOQ (ras homolog family member Q)
- RNF128 (ring finger protein 128)
- SRPX (sushi repeat containing protein X-linked)
- SSBP2 (single stranded DNA binding protein 2)
- TRIB2 (tribbles pseudokinase 2)
- VEGFC (vascular endothelial growth factor C)
- ZMAT3 (zinc finger matrin-type 3)

Down-regulated or lower (99):
ADD3, AHNAK, AQP3, AQP4, ASF1B, ASPM, AURKA, BIRC5, CA2, CCNA2, CDC20, CDC25A, CDC25B, CDC6, CDK1, CDKN3, CEACAM5, CENPF, CENPN, CHEK2, CLC, COL1A1, COL1A2, COL3A1, COL6A2,
DCN, DEPTOR, DLGAP5, DLK1, DNAJC9, EMX2, ENPP2, EREG, FCER1A, FKBP11, FOXM1, GINS1, GINS2, GRIA2, H1-10, HMGB2, HMGCS1, HNRNPA3, HSPA2, ID1, IFITM3, IGFBP2, IGFBP5, KIF20A, KLK10,
KLK11, KRT14, LMNB1, LPAR1, MCM2, MCM4, MCM5, MEG3, MELK, MRPS16, MSLN, MTSS1, MYBL2, NCAPH, NEK2, NUSAP1, PCLAF, PHGDH, PLK1, POLE2, PRC1, PSD3, PTMA, PTPRK, PXMP2,
RACGAP1, RRM2, S100A2, S100A6, SCGB2A1, SHANK2, SMC4, SPC25, STMN1, TAGLN, TF, TMPO, TMSB15A, TOP2A, TPX2, TUBA4A, TUBB3, TUBB4B, TYMS, UBE2C, USP1, VCAN, XIST, YKT6
